CPC002 VCAP 24H-roscovitine-10.0
Homo sapiens, Enrichr library LINCS L1000 Chem Pert

Set type: genes differentially expressed after treatment with a drug or compound
Resource: https://clue.io/

Up-regulated or higher (33):
- ANO10 (anoctamin 10)
- APOC4 (apolipoprotein C4)
- APOE (apolipoprotein E)
- ARL6IP4 (ARF like GTPase 6 interacting protein 4)
- ASGR2 (asialoglycoprotein receptor 2)
- ATF1 (activating transcription factor 1)
- AZGP1 (alpha-2-glycoprotein 1, zinc-binding)
- BCL2L10 (BCL2 like 10)
- BRCA2 (BRCA2 DNA repair associated)
- BTF3P11 (basic transcription factor 3 pseudogene 11)
- BZW2 (basic leucine zipper and W2 domains 2)
- C6orf62 (chromosome 6 open reading frame 62)
- CEP104 (centrosomal protein 104)
- CYP51A1 (cytochrome P450 family 51 subfamily A member 1)
- FGA (fibrinogen alpha chain)
- FOXC2 (forkhead box C2)
- GABBR1 (gamma-aminobutyric acid type B receptor subunit 1)
- GINS3 (GINS complex subunit 3)
- HFE (homeostatic iron regulator)
- HMGA2 (high mobility group AT-hook 2)
- HNRNPH3 (heterogeneous nuclear ribonucleoprotein H3)
- IGHA1 (immunoglobulin heavy constant alpha 1)
- IREB2 (iron responsive element binding protein 2)
- ITFG1 (integrin alpha FG-GAP repeat containing 1)
- ITGB1BP2 (integrin subunit beta 1 binding protein 2)
- KIFBP (kinesin family binding protein)
- KRT4 (keratin 4)
- NRG1 (neuregulin 1)
- P2RY2 (purinergic receptor P2Y2)
- PDS5A (PDS5 cohesin associated factor A)
- RAB27A (RAB27A, member RAS oncogene family)
- TARS1 (threonyl-tRNA synthetase 1)
- ZNF148 (zinc finger protein 148)

Down-regulated or lower (24):
- AMZ2 (archaelysin family metallopeptidase 2)
- BMAL1 (basic helix-loop-helix ARNT like 1)
- PROS1 (protein S)
- ACTG1 (actin gamma 1)
- ADRA1A (adrenoceptor alpha 1A)
- CHD8 (chromodomain helicase DNA binding protein 8)
- CLCN7 (Cl-/H+ antiporter 7)
- RREB1 (ras responsive element binding protein 1)
- DDR1 (discoidin domain receptor tyrosine kinase 1)
- MOG (myelin oligodendrocyte glycoprotein)
- ICAM3 (intercellular adhesion molecule 3)
- GPC4 (glypican 4)
- CFH (complement factor H)
- ARRB2 (arrestin beta 2)
- PLCB3 (phospholipase C beta 3)
- FN1 (fibronectin 1)
- AP1S1 (adaptor related protein complex 1 subunit sigma 1)
- ATXN7L1 (ataxin 7 like 1)
- CALU (calumenin)
- P2RY13 (purinergic receptor P2Y13)
- CACNB2 (calcium voltage-gated channel auxiliary subunit beta 2)
- ABCB6 (ATP binding cassette subfamily B member 6 (LAN blood group))
- OPRM1 (opioid receptor mu 1)
- ADAMTS7 (ADAM metallopeptidase with thrombospondin type 1 motif 7)
